Organism: Homo sapiens
Source: Enrichr library Proteomics Drug Atlas 2023
Set type: proteins whose abundance changes after treatment with a compound
Resource: https://www.nature.com/articles/s41587-022-01539-0

Up-regulated or higher (147):
ABHD2, ABHD3, ACACA, ACAT2, ACLY, ACSL1, ACSS2, ACVR2A, ADGRG1, ALAS1, APOB, APOE, ASNS, ATF6B, ATP9A, ATXN7L3B, AXIN1, B4GALNT1, B4GALT5, BLOC1S4, BRK1, C4BPA, CBLC, CD63, CDT1,
CST6, CTSA, CYP24A1, CYP51A1, DHCR24, DHCR7, DNASE2, ENTPD6, ERG28, FADS1, FASN, FDFT1, FDPS, FGFBP1, FGFR1, FGFR4, FTH1, GALNS, GDF15, GJB3, GNE, GPT2, GREB1, HMGCR, HMGCS1,
HMOX1, HSD17B12, HSD17B7, IDH1, IDI1, IGF1R, INHBA, ITM2B, ITM2C, KCNN4, KLHL29, LAPTM4A, LDLR, LPIN1, LRP10, LRP8, LSS, LTBR, MAP1LC3B2, MCFD2, MCL1, MICB, MMAB, MPV17L2, MPZL2,
MSMO1, MT1F, MT1X, MVD, MVK, NAV3, NBR1, NCOA4, NDFIP1, NDFIP2, NEO1, NEU1, NIBAN1, NIPSNAP3A, NOMO1, NPC1, NSDHL, NT5E, PCK2, PCYT2, PEG10, PHGDH, PLD3, PLEKHB2, PLPP2,
PRSS8, PRXL2A, PSAP, PSAT1, PTTG1IP, RBCK1, RDH11, RNF130, RNF145, RNF149, RPE, RTN4R, SARAF, SAYSD1, SC5D, SCARB1, SCD, SIGIRR, SLC25A1, SLC38A2, SLC43A2, SLC49A4, SLC67A1, SLC71A2, SLC7A11,
SLFN5, SPINT2, SPRY4, SQLE, SREBF2, STARD4, STXBP1, THSD4, TM7SF2, TM7SF3, TMEM128, TMEM41B, TMEM59, TMEM97, TNFRSF1A, TNFRSF21, TSPAN3, TTYH2, UBQLN1, UPP1, WIPI1, ZNF92

Down-regulated or lower (150):
PPT1, TK1, NANP, NAAA, EPOP, ANKRD12, SHCBP1, PLOD2, BUB1, KCNK5, HECA, ANGPTL4, GNB5, MARK4, SESN1, SPDL1, TIMM8A, JUN, TET2, COQ4, LIX1L, CLN5, IGFN1, BRIP1, SPIDR,
CDK6, CDCA3, DUSP5, CACNB3, CCDC88A, ODC1, KBTBD8, FRS2, DHDDS, SLC4A2, ZNF496, CCNB1, KDM4B, DONSON, P4HA1, BTG3, NFE2L1, GTSE1, RIPK4, PRR5, DCLRE1B, CPA4, SYBU, NCAM1, METTL17,
ADIPOR1, ATP13A2, SORL1, CENPF, CCDC170, ISCA1, CCNB2, ASAH1, DDHD1, RIC1, AURKB, ALKBH5, KIF18A, ACTB, PPP2R5B, SMPD1, SCN11A, DHRS2, UBE2E2, CRLF1, ANLN, KLHL18, SAMTOR, MKI67, CCNA2,
GMIP, TTLL4, NAP1L1, MARCKSL1, ABCF1, MEF2A, TPX2, RILPL2, ZNF195, ZNF696, CDK5RAP1, UNC93B1, KIF20A, KIF11, LRR1, ENC1, RASAL1, ZNF101, KIF22, ABCA13, WDR90, SNX24, ATP7B, HTD2, DSE,
AKR1C3, SLC27A3, GTPBP8, ZNF532, DLGAP5, TOP2A, UBE2S, NET1, FOSL2, PBK, FOXM1, CCNDBP1, GPR161, RRM2, MTERF1, ENTR1, CLSPN, TCEA3, ZFYVE26, TNFSF9, ATE1, PIMREG, E2F7, ESPL1, ALKBH1,
MTERF3, CDCA2, MARK2, CYTH3, PTPRU, CTDNEP1, ZNF180, MIEF1, PLEKHN1, M1AP, FBXO33, WDFY2, GRHL1, NARF, PCLAF, KDM3A, NUS1, APOBEC3D, PCNX3, KIF18B, CRIP2, TYMS, FAM171A2, ELL3, DZIP3

Gene list: Dabigatran
